BRD-K76907295_VU0418947-2_A375_6.0_h_10.0_um
Homo sapiens, Harmonizome dataset LINCS L1000 CMAP Signatures of Differentially Expressed Genes for Small Molecules

Set type: small molecule perturbation
Association: gene-small molecule associations by differential expression of gene following small molecule perturbation
Measurement: gene expression by L1000 assay

Increased expression (181):
1060P11.3 ACKR3 ADM AK4 AKAP12 ALDOC ALOX5AP AQP9 ARHGEF2 ARPP19 ASNS ATF3 ATF4 AZGP1 BCL2A1 BCL3 BHLHE40 BNIP3 BNIP3L BST2 BTG1 BTG2 CARS1 CASP7 CBS
CCL20 CCN1 CCNG2 CD164 CD55 CDKN1A CDKN2A CEBPG CHI3L1 CHIC2 CHSY1 CLDN4 COL4A5 CREB5 CSGALNACT2 CTH CXCL8 DARS1 DCN DDIT3 DDIT4 DNAJB2 DPT DUSP1 EGLN3
EGR1 EGR2 EGR3 ENO1 ENO2 EPRS1 ETS1 F3 FAM162A FHL2 FLG FOS FOSB FOSL2 FXYD3 FYN GADD45B GBE1 GLRX GPI GRB10 GSE1 HBEGF HERPUD1 HILPDA
HK2 HLA-DQA1 HMOX1 HOXB2 HSPA6 IER2 IER3 IFRD1 IGFBP2 IGFBP3 IGHM ISG20 JCHAIN JUN JUNB KDM3A KLF10 KLF2 KLF4 KLHL24 KRT17 LAMB3 LARP6 LIF MAFF
MAP1LC3B MB MCL1 MT1E MT1X MXI1 MYC NDRG1 NFIL3 NR4A1 NR4A2 NUPR1 NXN OGT OLFML2A P4HA1 P4HA2 PCK1 PCK2 PDGFA PDGFRA PDK1 PFKFB3 PFKP PGK1
PGM1 PHGDH PLA2G2A PLAC8 PLAUR PLEKHB1 PLOD2 PMAIP1 PPP1R15A PRKACB PSAT1 PYCR1 RAB20 RALGDS RHOB RHOQ RIOK3 RLF RNASE4 RNMT S100A2 SELENBP1 SERTAD2 SIK1 SLC16A3
SLC25A36 SLC25A37 SLC2A1 SLC2A3 SLC7A1 SLC7A11 STC2 STK26 STK38L TAGLN2 TFF1 TFF3 TMEM45A TNFRSF10B TNIP1 TNNT1 TRIB3 TSC22D3 TUBB2A TXNL4B TXNRD1 UBE2H UPP1 VASP VEGFA
VLDLR VNN1 XBP1 XIST ZFP36 ZNF395

Decreased expression (41):
- ADD3 (adducin 3)
- ARL6IP5 (ARF like GTPase 6 interacting protein 5)
- ARMCX1 (armadillo repeat containing X-linked 1)
- AURKA (aurora kinase A)
- B3GNT1
- CAPN2 (calpain 2)
- CAV2 (caveolin 2)
- CCNB2 (cyclin B2)
- CCNF (cyclin F)
- CDH1 (cadherin 1)
- CHGB (chromogranin B)
- DAB2 (DAB adaptor protein 2)
- DKK1 (dickkopf Wnt signaling pathway inhibitor 1)
- DLGAP5 (DLG associated protein 5)
- ECM1 (extracellular matrix protein 1)
- ERG28 (ergosterol biosynthesis 28 homolog)
- FXYD2 (FXYD domain containing ion transport regulator 2)
- H2BC5 (H2B clustered histone 5)
- HSPA1A (heat shock protein family A (Hsp70) member 1A)
- IL6R (interleukin 6 receptor)
- KANK1 (KN motif and ankyrin repeat domains 1)
- KCNJ16 (potassium inwardly rectifying channel subfamily J member 16)
- KIF20A (kinesin family member 20A)
- KPNA2 (karyopherin subunit alpha 2)
- KRT13 (keratin 13)
- LACTB2 (lactamase beta 2)
- MID1 (midline 1)
- MTCL1 (microtubule crosslinking factor 1)
- PEBP1 (phosphatidylethanolamine binding protein 1)
- PHACTR2 (phosphatase and actin regulator 2)
- POLE2 (DNA polymerase epsilon 2, accessory subunit)
- PPARG (peroxisome proliferator activated receptor gamma)
- QPRT (quinolinate phosphoribosyltransferase)
- RIOX1 (ribosomal oxygenase 1)
- SPINT2 (serine peptidase inhibitor, Kunitz type 2)
- SPR (sepiapterin reductase)
- TGFBR2 (transforming growth factor beta receptor 2)
- TIPARP (TCDD inducible poly(ADP-ribose) polymerase)
- TNFRSF11B (TNF receptor superfamily member 11b)
- TOP2A (DNA topoisomerase II alpha)
- TSPYL5 (TSPY like 5)
